Organism: Homo sapiens
Source: Enrichr library LINCS L1000 Chem Pert Consensus Sigs
Set type: genes differentially expressed after treatment with a drug or compound
Resource: https://maayanlab.cloud/sigcom-lincs/#/Download

Up-regulated or higher (246):
TRIM2, GAS1, ZBTB20, PERP, IDI1, SQSTM1, TOX3, F5, TMEM63A, TMPRSS3, CD55, ITGB4, SIRT1, DUSP4, BSDC1, IFIT3, LSS, HMGCS1, ATP9A, AMACR, ERG28, IFITM1, NUPR1, GALNT7, CCNG2,
CRISP3, CCDC28A, GRN, SOX9, NFATC3, TM4SF1, GPX4, NOTCH2NLA, ARMCX1, ACAT2, CHN2, NAV2, KLHL24, ASPN, NPC1, FADS2, RRAGD, FST, THBS2, TMEM97, SYT1, BASP1, TMEM140, PRSS8, TKT,
MTA1, CDKN1B, ARHGEF7, TGFBR3, DHCR7, ARHGEF40, PLPP2, VAT1, MYO6, WIPI1, NDE1, PLIN1, UBE2B, CEBPB, HMGCR, FABP4, TNFAIP2, TBX3, ABHD4, CFD, VEGFA, DDIT3, HSPA6, MYO1D, DACH1,
DUSP3, CDKN1C, SREBF2, GABARAPL1, ADH1B, NEU1, TRIB3, ANKRD10, MFGE8, UCHL1, SLC12A2, TMEM135, SCUBE2, TM4SF4, EPCAM, CTSK, TPP1, SCGB1D2, HOXC6, PHGDH, MUC13, PPL, ACSL3, WASHC4, ADIPOQ,
DAPK1, P4HTM, MTMR11, NPY1R, FOXO3, VTCN1, MMP7, SLC7A11, PCMTD2, DDIT4, ZNF83, RABGAP1L, OSBPL8, TFEC, SFRP1, PDGFRL, HBP1, PRKAR2B, MSMO1, DEPP1, STX3, ARMCX3, LDLR, CDK19, SLC16A6,
FAM117A, CYP51A1, GOLGB1, BNIP3L, KRT17, FDFT1, AGTR1, DAB2, SC5D, WDR19, NSDHL, CFB, DOCK9, CAMK2N1, HOXA5, GOLPH3L, PC, SLC2A6, HMG20B, ABCC3, SREBF1, IRS2, PBX1, SFRP4, TBL1X,
PDCD4, CD52, VGLL4, WDR45, C1RL, TMC5, DHCR24, ATF4, HERPUD1, OSBPL10, PIK3IP1, JUP, HNMT, GOLGA8A, UAP1L1, LPIN1, DPP4, PAN2, KRT14, RPS4Y1, SCD, CYP1B1, VPS13C, MMP11, CDK5RAP3,
PYCARD, MANSC1, CUTA, ORAI3, TRIM29, BTG1, OPTN, ULK1, DMXL2, FOXO4, CST1, SQLE, RBM47, APOD, SLC1A1, COL10A1, FADS1, WDR13, FDPS, CTDSPL, COMP, INSIG1, SHMT2, DNAJC12, NPIPB3,
BHLHE41, PNISR, IL17RB, MCOLN1, DSP, GABRP, GRB7, TCIM, OAS1, BEX3, WSB1, MFAP5, ANXA5, FBLN2, TSC22D3, FASN, EBP, MEIS1, HSD17B7, APBB2, CSAD, CACNA1D, HTR2B, JMJD1C, CALCOCO1,
KLHDC2, NCOA2, TM4SF20, QPRT, ERBB2, RNMT, EFNA1, ELF3, SCGB2A2, BAZ2B, MDK, IDH1, TMT1A, DCN, PILRB, COL14A1, HIP1R, NRCAM, ZFP36L2, VNN1, GOLGA8H

Down-regulated or lower (247):
MAD2L1, HSPB8, YWHAH, CST7, CCNA2, VRK1, WDR1, CEBPZ, FAM107A, B3GNT2, FASTKD5, ODC1, POLR3G, JMJD6, RHOB, SELENOW, ELOA, BDNF, STEAP1, YRDC, POLE2, TUBB3, CXCL1, NCBP1, MTERF3,
CCT2, MET, MAPRE1, CCNE1, EIF1AX, FABP7, TSPAN7, TEX10, EIF2S1, C1QB, EGR3, HSPA14, RGS2, FAM216A, SHCBP1, SFTPD, NOLC1, ADAM19, BAG2, ME2, TGFB2, GFAP, CDH2, ENPP2, VWA1,
ISG20L2, FBXO11, AGPAT5, GPM6B, KPNA2, EXO1, NXT1, GINS1, SET, HPGD, PCNA, JPT1, CYP4B1, STK17A, PTGDS, PSMD12, PFKP, SLC25A32, TUBB2A, POLR2D, IL13RA2, ACAT1, PAICS, HAS2, FOSB,
BCHE, FYB1, EIF5A, ZWINT, CNPY3, TIMM8B, PPIF, NOC3L, PLK2, CEP55, EXOSC9, IFT25, S100A9, STIMATE, FABP5, SPRY2, RNF167, TSLIG3A, IDH3A, CKB, CCDC85B, TNC, DSCC1, MCM10, ATP6V1D,
CD38, LGALS3BP, WDR77, RUVBL2, COTL1, TFPI2, CAP1, GABPB1, RRM2, SCG2, TSR1, ITM2A, HBEGF, MCM6, ID3, SERBP1, FABP6, TCTA, WDR3, HSPA4L, NDUFB2, GALC, POLE3, PMP2, TFDP1,
ADORA2B, FCGBP, SCGB1A1, ARPC5L, GPN3, TMX1, POPDC3, CXCL8, BTG3, TXNDC9, P2RX5, P3H2, TUBB4B, IFRD2, CDC25A, CYP2J2, MYCBP, RFC5, DPH2, MYC, SMC2, MRTO4, RUVBL1, CFAP20, PRNP,
SELENOT, PCLAF, PRPF4, PTDSS1, VDAC3, MRPL20, HBB, PNO1, CCDC47, GNAI1, CCT4, TXN, PGAM1, COL6A3, LTF, S100A8, SLC25A15, RPA2, BICD2, UBE2G2, DLAT, SUMO3, PCDH17, LAPTM4B, MRPS7,
DCTPP1, PDSS1, RPP40, SERPINF1, GINS2, PLP1, COPS4, NOP56, DTL, TIPIN, DLK1, RANBP1, CHI3L2, GRPEL1, C1QBP, HSPD1, PGC, AHSA1, TPST2, SDC2, DLC1, RAD51, PWP2, NOL11, DNAJC9,
ID1, ORM1, NAA15, TDO2, PPP2R5E, FTSJ3, TUBB, MT1M, NOP16, STMN1, UXS1, GGH, HNRNPAB, TSPAN5, CLCA4, RAP1GDS1, CENPU, PRPS1, HIGD1A, C1QA, AQP4, TMX2, EMC1, SPARCL1, NIP7,
NETO2, THBD, KCTD12, GYG1, PTGER4, GLIPR1, HSPA8, POP1, GTF2A2, TOR1A, EHD4, TFRC, CTPS1, TGFBI, TAGLN2, RRP15, NUP93, ITGAE, TRIP13, FKBP14, NDUFAB1, CD200

Gene set: Dichlorobenzamil
